MAPK8 knockdown 96h PC3
Homo sapiens, Enrichr library L1000 Kinase and GPCR Perturbations

Set type: genes differentially expressed after knockdown, knockout, mutation or overexpression of the named gene
Resource: https://clue.io/

Up-regulated or higher (300):
ARHGAP6, FUT6, HTR6, ZBTB22, BTBD7, RNF40, DUX1, FUT2, TIMM44, PLEKHH3, KCNA4, PDIA2, PITX3, STX18, NPHP1, MYO7B, SLC4A5, C1orf159, BTNL3, CRYBA1, GNAT1, OPRD1, H2AC15, ZDHHC17, GDF11,
RPL12, IGKV1-5, CMKLR2, BMP3, RPS6, IGKV4-1, SYN2, MAU2, CCDC71, SLC66A3, ATP8B3, CCN1, CDADC1, CEP290, SLC13A2, DNM2, OR7E87P, PPP2CB, HGS, SNTB2, ZNF778, PCDHGA11, L3MBTL1, ATAT1, RPL13A,
MINDY2, ITSN2, ZP2, C14ORF56, BRF1, CRTC1, CARS1, OSBPL7, TPT1, EEF2, JPH3, PAX4, HSD3B2, ZSWIM8, CEP162, TRMT9B, VPS39, PPAN, TRGV5, FHIP2B, NDUFS3, PRKN, CYP11A1, SUGP1, CDKL1,
CDH20, ZC3H15, PMCHL1, PATJ, SCAND2P, KIDINS220, VSX1, TRIM26, TERF2IP, GOLGB1, GIPR, FAM153A, SPRED2, EPHA3, TRIM15, ABHD3, MGAT5, TNFRSF13B, GARNL3, CPNE6, APC, TNKS, ARVCF, S1PR2, SPTBN5,
INPPL1, CRYBB3, GOLGA8G, OMP, ZFAND3, GGA3, MGC13053, DRP2, IFNA8, UNC5C, BRD7P3, RIOK2, FOXO4, NACA, MAP2K5, EPHA5, RPS14P3, ALX3, DDX27, TDRD1, CARD14, NOP16, RBM41, FOXO1, B3GALT1,
ATXN2L, NLRX1, CBX6, URGCP, OR7A17, AFTPH, PRKAR1B, GRIN1, NPFF, B3GALT5, ZC2HC1C, NEU2, RXRB, RPL3, RPL22, PRKCA, PRPF31, SUPT7L, HNRNPA0, KMT2A, RGR, RREB1, BTN2A1, POU2AF1, PLEKHM1,
AVP, RBPJL, LINC00115, CELF3, HOXA6, RPS28, KLF17P1, KHDC4, ADGRV1, PLA2R1, SGSM3, SLCO1C1, LLPH, GCNT4, SLC7A2, PDK2, RAB9BP1, SLC25A6, UBXN1, WRAP73, ACTL7B, LTK, FBXO42, SIRT7, FSCN2,
DRG2, PABPC1, TRIM17, USP19, NFIL3, MAPKAPK5-AS1, POMP, RASGRP2, BRD4, TTC22, AKAP13, FAM162A, TREH, AARS1, SLC7A8, MIER2, FAM32A, SCNN1D, LOC440792, TAF6L, ZNF234, RPL18, DLGAP2, SHANK1, EXOC7,
CBLB, DNAJC28, NEUROD6, ECE1, MYOG, GUCY2D, SART3, LATS1, GPATCH3, KLHL20, AP5Z1, DGKB, PDX1, NXF1, CATR1, GHITM, MYL10, GPRC5C, ACVR1B, GRTP1, LOC202181, LOC145678, PPEF1, CAT, SFRP5,
ADAM30, NPY4R, POLR1C, RPN1, IL21, DTX2, ALPI, VENTXP1, LAPTM4A, PDE1B, PPY2P, NUP42, CHRD, C8orf44, GLP2R, SAA3P, VPS53, GNRH1, CLK3, NPFFR1, WDR45B, TAOK2, COX7C, UBR2, H2AC14,
LTB4R2, BOK, DHX32, RPL31, MTSS2, JMJD6, DLG4, TBCD, MIP, PKM, MOK, FLJ20712, UNC93B1, TSPAN32, RPS6KB2, LFNG, CPLX2, GPR25, ACBD4, VIL1, GPER1, SLC67A2, TLL1, TBX4, CAB39L,
KSR1, BCOR, ZNF518A, PDE4DIP, APOBEC1, MGAT3, MYO7A, TRMT44, RPL7, AGAP2, FAM120A, GPR45, KRT32, GSC2, IGH, ACHE, FOXL1, SLC49A3, LRCH1, WDR70, OR3A3, GTF2F1, NYX, DHX16, SYT12

Down-regulated or lower (300):
ABCF2, ABI2, ACOXL, ACRV1, ADAM5, AKAP3, AKAP4, AMPD3, ANKRD26, AP4S1, APH1B, AQP6, ARHGAP11A, ARR3, ASF1B, ATF2, ATP5MC3, AURKA, AVPR1A, BACH1, BAG5, BCAP29, BET1, BTD, BTG4,
BUB1, CABP5, CACNG5, CASS4, CAVIN3, CBL, CCDC28B, CCDC70, CCHCR1, CD63, CD80, CDC14A, CDC25B, CDC25C, CDC73, CDK1, CDKL5, CENPI, CEP85, CFAP70, CGGBP1, CHMP4A, CHRNB3, CHRNE, CLMN,
CNTN6, COX10, CPAP, CRYGC, CYLC1, CYLC2, DAB1, DCLRE1B, DHRS12, DHRS7, DMC1, DNAI2, DRC11, DTX2P1-UPK3BP1-PMS2P11, EEF1B2, EFCAB6, EIF2B4, EIF2B5, ELAC1, ENOPH1, EPHB4, EPM2A, ERCC4, EWSR1, EXTL3,
FAM224A, FBXO22, FBXW10B, FOXD2, FOXM1, FRAS1, GABPA, GADD45GIP1, GCGR, GET1, GGT5, GLE1, GNAS, GNB5, GNRHR, GPC5, GPR137, GRIK1, H2AP, H2BC11, H2BC15, H4C13, HABP4, HAL, HFE,
HGSNAT, HHIPL2, HJURP, HNF1B, HNRNPA3P1, HPN, HRC, HSD17B3, IGSF9B, IL12A, IL4, IL5RA, IMPG2, INSRR, INVS, IRGC, ITGB3, ITPR2, JAK2, KCNC4, KCNH6, KCNK13, KCNV2, KIF11, KIF26B,
KIFC1, KIR3DX1, KLHL35, KRTAP9-9, LARGE1, LDHAL6B, LHX6, LLGL1, LNPEP, LOC100130354, LOC100131298, LOC100287483, LOC51145, LOC730227, LY6G6E, LYZL6, LZTS3, MAGEC2, MAP3K9, MASP1, MCM3AP, MR1, MT1H, MTMR10, MTNR1B,
MYH6, NAG18, NCBP1, NCKIPSD, NCR1, NDUFAF5, NF2, NFYC, NLRP1, NOVA2, NUCB2, NUMB, NUP188, OPN1SW, OPRM1, OR10C1, OR2H1, OR52A1, OR5I1, OR6A2, PACS2, PAPOLB, PAQR4, PART1, PAX7,
PAX8, PBOV1, PCDHA2, PCNX1, PCNX4, PCYT1A, PDE12, PDE3B, PDGFB, PDZD7, PGRMC1, PHAF1, PHF7, PHTF1, PHTF2, PIAS4, PIK3CG, PILRA, PKNOX1, PKP4, PLA2G2E, PLA2G3, PLK4, PMS2P1, POLR2I,
POM121, PPIAL4A, PPP2R1B, PPP2R5A, PPP4R4, PRAMEF11, PREX2, PRSS1, PSPN, PTPN1, PTPN9, PTPRJ, RAD51, RAD51D, RASGRF1, RBM19, RBP3, RFC2, RFX3, RGS12, RIF1, RIMS2, RNGTT, ROR1, RRP1B,
RTF2, RYK, SAP30, SCN5A, SFI1, SHOX, SIRT6, SIVA1, SLC16A8, SLC22A8, SLC23A2, SLC4A7, SLC5A5, SLC5A7, SLCO1A2, SMAD1, SMAD4, SMARCD1, SMC1A, SMG7, SOX1, SPACA1, SRR, SSTR1, SSTR4,
ST3GAL6, STX16, SURF2, SUZ12, TAAR5, TAPBP, TBC1D22B, TCF3, TCOF1, TDRKH, TEX13B, TEX28, TFDP3, TIA1, TK1, TLL2, TMED7, TMEM40, TNFSF10, TNFSF8, TPH1, TRD, TRIM23, TRPC1, TRPC7,
TSR3, TTC12, TTR, TTTY2, TUBB7P, UBQLN3, ULK4, UMOD, WDR4, WDR62, WDTC1, XKR8, XRCC6, ZFR2, ZIC4, ZMYM6, ZNF253, ZNF440, ZNF550, ZNF639, ZNF710, ZNF79, ZNF821, ZNRF4, ZXDB
